# MGS1432 Murine newborn hindleg muscle low gestational protein v cont GSE12730

Organism: Mus musculus
Source: Enrichr library SysMyo Muscle Gene Sets
Set type: genes differentially expressed in disease samples or models against controls
Resource: http://sys-myo.rhcloud.com/

Down-regulated or lower (9):
Asb12, Hspb6, Mybpc2, Pdk4, Ankrd2, Pvalb, Lrrc2, Eef1a2, Dnai1

Study: GSE12730
